Organism: Homo sapiens
Source: Enrichr library Ligand Perturbations from GEO
Set type: genes differentially expressed after treatment with a ligand
Resource: http://www.ncbi.nlm.nih.gov/geo/

Up-regulated or higher (345):
AADACL2, ABCC6P1, ABCG8, ADAM29, ADGRG4, ADM, ADRA2C, AFMID, AGR3, AHI1-DT, AMZ1, ANGPTL4, ANGPTL8, ANO7, ANP32CP, ARHGAP36, ARHGAP4, ARHGEF26-AS1, ARID3A, ARMH4, ARRDC2, ASB12, ATF3, BAMBI, BCL2L11,
BCL3, BCOR, BHLHE23, BHLHE40, BOLA3-DT, BPIFB1, C11orf16, C11orf40, C16orf86, C19orf73, C6orf47, CABS1, CACNA2D3, CADM3-AS1, CALML5, CCDC159, CCN1, CCN2, CCNA1, CD300LF, CDC42EP3, CDH20, CEBPA, CEMP1, CHRM1,
CIB3, CIMAP1C, CLEC10A, CLEC14A, CNIH3, CNTNAP1, CRIP1, CRY2, CSRNP1, CST1, CXXC5, DDX4, DDX53, DHRS7C, DMRTA1, DNM1P41, DNMT3L, DOCK4-AS1, DPY19L2P3, DUSP8, EBI3, EFNA1, EFNA3, ELOA3P, ENOX1,
EPN2-AS1, ETS2, EYA2, F10, F3, FABP3P2, FAM110D, FAM186B, FBXL19-AS1, FCGBP, FCGR1BP, FLJ12120, FN3K, FOLR3, FOS, FOSB, FOSL1, FOXJ1, FOXR1, FSD1, FSHR, FST, FSTL3, FURIN, GABRR2,
GADD45B, GALR1, GBP1P1, GCM1, GCM2, GJC2, GNAO1-AS1, GPR3, HAR1A, HBBP1, HBM, HES1, HEY1, HMOX1, HOXB-AS4, HSD3B2, HSF5, HSPG2, HTR3C, IAPP, ICOS, ID1, ID2, ID2B, ID3,
ID4, IER2, IER3, IER5L, IFI6, IGHV7-81, IGKV1OR2-108, IL3RA, IRF2BPL, IRX4, JUN, JUNB, KCNJ16, KCTD11, KDM6B, KHDC1L, KIAA0513, KIAA1659, KIR2DL5A, KIR2DS2, KIRREL2, KISS1, KLF10, KLF4, KRT19P2,
KRT3, KRT33B, KRT6C, LCE2B, LFNG, LGALS13, LHFPL5, LINC00051, LINC00261, LINC00312, LINC00408, LINC00458, LINC00558, LINC00574, LINC00887, LINC00934, LINC00955, LINC00968, LINC01012, LINC01180, LINC01339, LINC01350, LINC01467, LINC01500, LINC01520,
LINC02880, LOC100128416, LOC100128840, LOC100130741, LOC100132939, LOC100133862, LOC100240734, LOC100286922, LOC100287676, LOC100288590, LOC100293211, LOC100505500, LOC100505622, LOC100505764, LOC100505820, LOC100505928, LOC100505976, LOC100506446, LOC100506853, LOC100506895, LOC100508147, LOC100510500, LOC100510640, LOC100510692, LOC101927196,
LOC101927244, LOC101927495, LOC101927722, LOC101927901, LOC101928201, LOC101928417, LOC101928565, LOC101928682, LOC101928961, LOC101929064, LOC101929528, LOC101929765, LOC152286, LOC254028, LOC285423, LOC286068, LOC339685, LOC440570, LOC554207, LOC643923, LOC645984, LOC646548, LOC646588, LOC727820, LOC729324,
LOXL1-AS1, LRRC4B, LRTM2, LSP1, LYPD6B, LYZ, MAP3K10, MARCHF10, MARCHF11, METRNL, MFAP2, MGAM, MIR181A2HG, MIR22HG, MIR23AHG, MOP-1, MSS51, MUCL1, MYOM1, NANOS3, NEU2, NHLH1, NOG, NPPC, OR51M1,
PCDH8, PCDHB11, PCDHB8, PCDHGB6, PDILT, PDZD9, PEAR1, PERM1, PEX11G, PEX5L-AS2, PFKFB3, PGM2L1, PI3, PIM1, PLAUR, PNMA8A, PPBPP2, PPEF2, PRLH, PRO1804, PROC, PROK1, PRRX2, PRSS54, PSKH2,
PYDC1, RARA-AS1, RGS8, RGS9BP, RIPPLY2, RND1, RPRML, RSAD2, RSPH1, RTN1, S100A5, SCGB2A1, SEC14L1P1, SEPTIN3, SERPINA10, SERPINE1, SERTAD1, SERTAD3, SHISAL1, SIGLEC5, SKIL, SLC14A2-AS1, SLC20A1, SLC22A13, SLC30A1,
SLC30A10, SLC51A, SLC6A3, SMAD7, SNAI2, SNORA78, SOX8, SPATA31G1, SPDYA, SPP2, SPRY2, SPTBN2, SSTR5-AS1, SSX7, SYNGAP1, TAFA2, TBX22, TCF15, TCIM, TCN1, TEKT5, TFF3, THSD1P1, TMEM191A, TMPRSS12,
TNFRSF12A, TPSB2, TPSD1, TPSG1, TRHDE, TRIM47, TSSK4, TUFT1, UMODL1-AS1, VN1R2, ZBTB7B, ZC3H12A, ZFP36, ZFP36L2, ZFP69, ZKSCAN7, ZNF177, ZNF595, ZNF630, ZSCAN1

Down-regulated or lower (255):
ABHD8, ACAT2, ACSBG2, ADAMTS16, ADAMTSL2, ALOX12P2, ANXA1, APOBR, APOL5, ARC, ASB15, ASTN1, ATAD3B, B3GNT8, BABAM2-AS1, BMPER, BSN, BTK, BTN2A3P, C11orf97, C4orf17, CABCOCO1, CCDC17, CD5L, CDH13,
CDH3, CDH9, CEBPD, CES4A, CFAP57, CGREF1, CHST6, CHSY3, CIROZ, COL6A6, COX8C, CPO, CPS1-IT1, CPZ, CRYBB1, CSAG3, CSDC2, CT47A7, CXCL3, CYP4F22, CYP7A1, DAZL, DDIT4L, DKK1, DLX5,
DMRT1, DSG1, ELANE, ERMN, ERVFRD-1, EXOC3-AS1, FABP5, FAM111B, FAM131B, FAM182B, FAM229A, FBLN2, FBXL8, FBXL9P, FEV, FKBP1B, FLJ23865, FLJ32154, FLJ45482, FRMPD3, GCSAM, GJB6, GNGT2, GNMT, GOLGA2P2Y,
GOLGA6D, GPR45, GPX2, GREP1, GSTT2, HCLS1, HJURP, HOXC12, HP, HPCAL4, HTR7, IDI2-AS1, IGDCC4, IGFL1, INHA, JPH4, KCNJ2, KMT2C, KMT2E-AS1, KRT13, KRT72, KRTAP13-1, LALBA, LGALS12, LHCGR,
LIG1, LILRA4, LINC00494, LINC00624, LINC00682, LINC00954, LOC100128239, LOC100129476, LOC100130054, LOC100287407, LOC100288781, LOC100499194, LOC100505606, LOC100506014, LOC100506629, LOC100507153, LOC100507307, LOC100996425, LOC101927286, LOC101927365, LOC101928231, LOC101928516, LOC101928580, LOC101928618, LOC101928718,
LOC101929172, LOC101929319, LOC101929488, LOC142937, LOC143188, LOC146513, LOC146795, LOC253805, LOC283194, LOC284244, LOC284263, LOC284395, LOC340357, LOC340581, LOC389332, LOC400748, LOC440330, LOC728297, LOC728805, LOC729866, LOXHD1, LRGUK, LRRC3, LYG2, LYPD3,
MAGEA9B, MAGEC1, MAGEE2, MAGI2, MAGI2-AS3, MALRD1, MAP10, MARCO, MBL1P, MC3R, MCHR2-AS1, MCM2, MCM7, MGAT4EP, MIR186, MIR205HG, MIR30C2, MIR4453HG, MKI67, MMP20, MMP8, MRC2, MTNR1A, MVD, MYBL2,
MYOZ1, NBPF8, NCAPH, NDRG4, NEU4, NEUROD6, NFKBIZ, NKAIN3, NXF5, OCA2, OOEP, OR2W3, OR7C2, OSTM1-AS1, OTOA, P2RY10, PADI3, PCDH15, PCDHGA9, PDK1, PDK4, PGBDF, PHETA2, PLK2, PNCK,
PRAC2, PRB4, PRLHR, PROX2, RAB9BP1, RAPGEFL1, RASSF10, REG1CP, REN, RMI2, RNASE3, RNF182, RSPH6A, RSRP1, RUSC1-AS1, SAA3P, SCNN1B, SEPTIN7-DT, SIRPD, SLC35F4, SLC52A1, SLC6A12, SMG6, SNTN, SOS1-IT1,
SPINK2, SPMIP6, SPRY3, SRARP, STK31, SUGCT, TAAR8, TCF7L1, TEC, TERB1, TEX46, TGM5, TGM7, TNMD, TOP2A, TRIM40, TRPM2-AS, TRPV1, TSPOAP1, TTLL11, TXNIP, UPK3B, VENTX, VPS9D1-AS1, WBP2NL,
ZBTB46-AS1, ZNF470, ZNF671, ZNF750, ZYG11A

Set: TGF-beta_human_A549 epithelial cells_GDS3710_ligand:246
Study: GDS3710
